Gene list: LJP005 HA1E 24H-torin-2-0.37
Species: Homo sapiens
Database: Enrichr library LINCS L1000 Chem Pert
Set type: genes differentially expressed after treatment with a drug or compound
Resource: https://clue.io/

Up-regulated or higher (82):
- NPC1 (NPC intracellular cholesterol transporter 1)
- AHNAK2 (AHNAK nucleoprotein 2)
- ACACB (acetyl-CoA carboxylase beta)
- KDSR (3-ketodihydrosphingosine reductase)
- SNHG32 (small nucleolar RNA host gene 32)
- NELL2 (neural EGFL like 2)
- KRT81 (keratin 81)
- CTSK (cathepsin K)
- BTG1 (BTG anti-proliferation factor 1)
- GPR137B (G protein-coupled receptor 137B)
- LOC100506168
- GYG2 (glycogenin 2)
- NPDC1 (neural proliferation, differentiation and control 1)
- VAT1 (vesicle amine transport 1)
- DDIT3 (DNA damage inducible transcript 3)
- H2AC25 (H2A clustered histone 25)
- ANXA1 (annexin A1)
- SWAP70 (switching B cell complex subunit SWAP70)
- CLEC11A (C-type lectin domain containing 11A)
- CD99 (CD99 molecule (Xg blood group))
- KLF6 (KLF transcription factor 6)
- CDKN1A (cyclin dependent kinase inhibitor 1A)
- ITPR3 (inositol 1,4,5-trisphosphate receptor type 3)
- IGBP1 (immunoglobulin binding protein 1)
- GPX4 (glutathione peroxidase 4)
- NOP53 (NOP53 ribosome biogenesis factor)
- POSTN (periostin)
- LGALS3 (galectin 3)
- ASPN (asporin)
- CXADR (CXADR cell adhesion molecule)
- LUC7L3 (LUC7 like 3 pre-mRNA splicing factor)
- LETMD1 (LETM1 domain containing 1)
- RFNG (RFNG O-fucosylpeptide 3-beta-N-acetylglucosaminyltransferase)
- ITGB4 (integrin subunit beta 4)
- CSNK2A2 (casein kinase 2 alpha 2)
- RSRP1 (arginine and serine rich protein 1)
- MAFB (MAF bZIP transcription factor B)
- BMP4 (bone morphogenetic protein 4)
- WDR19 (WD repeat domain 19)
- CLC (Charcot-Leyden crystal galectin)
- GPATCH8 (G-patch domain containing 8)
- CDK5RAP3 (CDK5 regulatory subunit associated protein 3)
- FOXO4 (forkhead box O4)
- DUSP4 (dual specificity phosphatase 4)
- EXOSC4 (exosome component 4)
- CCNB1IP1 (cyclin B1 interacting protein 1)
- ZNF91 (zinc finger protein 91)
- CLEC2B (C-type lectin domain family 2 member B)
- GADD45B (growth arrest and DNA damage inducible beta)
- TBC1D15 (TBC1 domain family member 15)
- OSBPL1A (oxysterol binding protein like 1A)
- CAMLG (calcium modulating ligand)
- SLC6A15 (solute carrier family 6 member 15)
- CD44 (CD44 molecule (IN blood group))
- MGAT4B (alpha-1,3-mannosyl-glycoprotein 4-beta-N-acetylglucosaminyltransferase B)
- IRS2 (insulin receptor substrate 2)
- STX1A (syntaxin 1A)
- TRA2A (transformer 2 alpha homolog)
- SLC25A6 (solute carrier family 25 member 6)
- SPRY2 (sprouty RTK signaling antagonist 2)
- EPAS1 (endothelial PAS domain protein 1)
- GPNMB (glycoprotein nmb)
- BRD8 (bromodomain containing 8)
- SPATA20 (spermatogenesis associated 20)
- INA (internexin neuronal intermediate filament protein alpha)
- ZNF292 (zinc finger protein 292)
- MCUR1 (mitochondrial calcium uniporter regulator 1)
- PGLS (6-phosphogluconolactonase)
- ADCY1 (adenylate cyclase 1)
- PARP6 (poly(ADP-ribose) polymerase family member 6)
- HSD17B11 (hydroxysteroid 17-beta dehydrogenase 11)
- SELENOP (selenoprotein P)
- PXMP2 (peroxisomal membrane protein 2)
- TPBG (trophoblast glycoprotein)
- BPTF (bromodomain PHD finger transcription factor)
- CHI3L1 (chitinase 3 like 1)
- CROCCP2 (CROCC pseudogene 2)
- SET (SET nuclear proto-oncogene)
- ABCC3 (ATP binding cassette subfamily C member 3)
- ABHD6 (abhydrolase domain containing 6, acylglycerol lipase)
- SRSF7 (serine and arginine rich splicing factor 7)
- DUSP6 (dual specificity phosphatase 6)

Down-regulated or lower (125):
ABAT, ACKR3, ADAMTS1, ADGRG1, ADH5, ADI1, AK4, AKR1B10, ALB, ALDH18A1, ALDH1A1, ALDOC, AOC1, AQP3, ATP1B1, BAG2, BNIP3, BST2, CA12, CALR, CCL2, CD58, CLIC3, CLU, COBLL1,
CTSC, CXCL10, CYB5A, DDIT4, DHCR24, DHCR7, DHRS2, DIRAS3, DLK1, ECI2, EGF, EMP2, ENO1, FAM162A, FKBP14, FMO1, FNDC3B, GALNT2, GBP1, GCLM, GINS1, GLIPR1, GPC3, GPI, GSTM3,
HMGCS1, HSPB8, IDI1, IFI44, IFI44L, IFIT1, IGFBP3, IGFBP5, IL1RN, IL32, IL6ST, INSIG1, KAZN, KDELR2, KRT13, LAMC1, LAPTM4B, LDLR, LGALS3BP, LMNB1, LOXL1, LRRC17, LY6D, MAP1A, ME1,
MLLT11, MSMO1, MTSS1, MX1, MYCBP, NFKBIA, NOTCH2, NPR3, NRCAM, P3H2, P4HA1, P4HA2, PAX8, PDIA3, PDIA4, PDIA6, PFN2, PGC, PGK1, PHLDA2, PI3, PIR, PLOD2, PPP1R3C, PTGDS,
PYCR1, QPRT, RAB11FIP1, RHOB, ROBO1, RRBP1, RSU1, SCARB1, SCD, SCNN1A, SDC1, SERPINA5, SMYD3, SORD, SQLE, SUB1, TACSTD2, TBC1D4, TNFAIP3, TNFSF10, TPM4, TRIM16, TSLIG3A, UXS1, WNT5A
